# NFE2L2 KO MOUSE GSE18344 CREEDSID GENE 2187 DOWN

Organism: Mus musculus (genes given as human orthologs)
Source: ChEA3 benchmark signatures
Content: genes that go down after a single transcription factor is knocked out, knocked down or overexpressed (GEO study)

Genes (299):
ABCB6, ABCD1, ABHD1, ABHD17A, ACOX2, ACSF2, ACSM1, ADA, ADAMTSL5, ADGRG1, ADI1, ADIG, ADIPOQ, ADORA1, AGPAT2, AK8, ALDH1L1, ALDH3A1, ANPEP, ANXA11, ANXA9, AOC3, AOX1, AP2A1, APLNR,
APOC1, ARG1, ARHGAP33, ARSK, ASGR1, ASPRV1, ATF3, B3GNT3, BATF2, BBOF1, BCAM, BCL3, BLVRB, BPIFB1, CADM4, CAPN1, CCDC24, CD19, CD300LG, CD37, CD79A, CD99, CDHR4, CEBPB, CFD,
CHPF, CHST1, CIDEC, CLEC10A, CLN6, CMTM8, CNFN, CNOT12, CORO6, COX4I2, CRCT1, CREG1, CRELD1, CRTC3, CTSE, CTXN1, CWC22, CXCL17, CXCL3, CXCL5, CYP1B1, CYP26B1, CYSRT1, DCXR, DEFB104A,
DENND1A, DGAT2, DTX3, EGR1, EHMT2, ELF5, ENDOU, ENTPD5, EPHX3, EPHX4, EPN1, EVPL, FADS2, FAM110A, FAM171B, FAM25C, FCMR, FETUB, FFAR4, FGFBP1, FKBP8, FNTB, FOXJ1, G6PC3, GATA5,
GCLC, GDF15, GIT1, GJB2, GPC5, GPLD1, GPR137, GPSM3, GPX2, GSR, GSS, GSTA3, GSTA4, GSTM1, GSTM2, GZMK, HAMP, HMOX1, HOOK2, HPN, HRNR, HSPB7, HTR2B, IGFBP2, IGFBP3,
IGHG1, IRS2, ISLR, ITGB6, JUP, KCNK2, KCNN2, KCTD17, KEAP1, KLF2, KLF4, KLHDC8B, KPRP, KRT13, KRT15, KRT4, KRT79, KRTDAP, LAD1, LBP, LCE1B, LCE1C, LCE1D, LCE3A, LCE3B,
LCE3C, LDB1, LFNG, LGALS7, LIPA, LMOD2, LORICRIN, LRP3, LRP5, LRSAM1, LRTM2, LTBP4, LY6D, LY75, LYPD2, MACROD1, MAP4K2, MAPRE3, MARCO, MAZ, MCOLN2, ME1, MMP9, MRGPRF, MT3,
MT4, MYH8, MYOT, NCLN, NFE2L2, NFIC, NNAT, NOTCH3, NQO1, NR4A1, NRGN, NT5DC2, NTF4, NUMBL, OBSCN, OLFML2A, ORM1, OSGIN1, OSR1, PAFAH1B3, PALM, PARVG, PCK1, PCP4L1, PGD,
PHLDA1, PIANP, PIR, PLA2G4B, PLEKHO2, PON1, PPBP, PPP1R1B, PPP6R1, PRDX6, PRR3, PTGES, PTPRG, PYGM, RAB15, RAB1B, RAB3D, RARA, RARG, RAVER1, RBM46, REEP6, RETN, RFNG, RGS11,
RHOB, RING1, RPS4XP3, RTN1, RUSC2, SAMD4B, SAXO4, SCAF1, SCARF2, SCN1B, SCNN1A, SERPINB11, SF3A2, SFRP2, SGCA, SH2D4A, SHB, SIGLEC5, SLC25A1, SLC25A10, SLC25A12, SLC25A23, SLC40A1, SLC48A1, SLC5A12,
SMOC1, SNAI1, SOCS3, SOX13, SPI1, SPP1, SPRR1A, SPRR1B, SPRR3, SPTA1, SPTSSB, SRPX2, SRXN1, SSH3, STS, SUSD2, SYTL1, TBXAS1, TCEA3, TESK1, TFE3, TFEC, THNSL2, TLCD2, TLE5,
TMEM205, TMEM39B, TMEM45B, TNFAIP2, TNNT1, TNXB, TOMM6, TPPP3, TRIM5, TUBB1, TUBB4A, TXNRD1, UBALD1, UBL7, UGT1A10, URAHP, VAMP2, VARS1, VAT1L, VEGFB, WBP2, WIF1, WNK4, ZBTB45
